# NGRN

Organism: Homo sapiens
Source: CM4AI KOLF21J CRISPRi Gene Perturbation Atlas, Harmonizome

Up-regulated genes (218):
NUTF2, SPMIP11, TMIGD2, NME5, PCDHB12, CD163L1, A3GALT2, SOX1, MSANTD5, KCNA7, CLEC7A, OOSP3, MMD2, GDF9, ATP10A, CCDC106, PCDHB7, ETV2, RFPL3, FIBIN, GHITM, SEMA3E, GUCY2F, ELOVL3, TMPRSS11F,
PTPN22, GPR151, OSTN, PATZ1, CCL5, SLC6A2, OR56B2, PLA2G12B, RAD51AP2, CLUL1, CMTM3, SMO, LPO, LGI1, COA6, CHRND, ARMCX5-GPRASP2, LTB, FBXO47, PRDM8, LGR5, TWNK, POLR3F, PPEF2, ZC3H7A,
SPDYA, ILDR1, LCN15, MARS1, SMIM34, PDGFB, CD22, MYOCOS, BOLL, SLC26A4, KCNMB3, PCDHAC2, SFTPB, NKX6-2, SRMS, ASCL2, NHLRC4, ANGPTL7, PITX1, TRIM17, FAM186A, BHLHE22, TMEM132D, LY6G6D, COQ2,
TCEA1, ALDH3B1, SP140, SERPINB4, PRF1, RP9, APIP, ADRB2, SERPINB5, ALOXE3, NKX6-3, OTP, RFX6, TICAM1, UGGT2, SLX1A, PTAR1, TMEM258, NLRC3, F7, TMPPE, XCL1, KASH5, OOSP1, GTPBP10,
RAX, EDN3, PSORS1C1, FBLIM1, PRR18, ZNF648, HES7, MUC17, ZNF519, ROPN1B, LIN28A, DCAF16, SMIM12, MS4A13, FAM151A, SOSTDC1, PIK3AP1, CHMP5, GOLGA8R, NRXN2, ZNF726, LGALS4, ZNF69, MRC1, LZTS2,
SLC25A2, LYNX1, CHRM1, HGD, CRYGN, MOGAT3, HYAL4, DDC, OIT3, IL1R1, RHOG, RSPO1, LYL1, GCGR, KRT86, SOX4, PER2, ADAMTS15, MEIS1, FATE1, CBLN2, HVCN1, KRTAP5-10, HMX1, DET1,
RGPD3, PRG2, CEP135, GMCL1, FBXO40, HES2, WRN, COX6A2, ANXA4, PTGIR, SLC26A11, SLC16A8, RBM44, PCDHB14, NUGGC, GCKR, APOF, SLC46A1, LCNL1, SLC23A3, CENPQ, SLC36A2, LOX, GCM1, TTL,
PLCD4, CLDN34, TCEAL9, R3HDML, NIBAN3, FABP1, CLEC18A, MARCHF9, TMEM144, SEPTIN14, MSLN, USP48, GJA9, OR6B1, DPF2, SPEF1, ADIRF, TRIM7, RP1, FCER2, SAA2, ELAVL4, RTN4RL1, SPRR2F, SERINC2,
SYCP2, PAK1IP1, OR9A4, OR2A1, P2RX3, ENTPD7, FAM228A, FN1, NPHS2, GPR35, AQP8, RCAN2, PLPP4, GSDMA, GPR61, MS4A15, MYEOV, GATA6
